# BD-19-MD69_10uM

Organism: Homo sapiens
Source: Harmonizome dataset NIBR DRUG-seq U2OS MoA Box Gene Expression Profiles
Set type: drug perturbation
Association: gene-drug perturbation associations by differential expression of gene following drug perturbation
Measurement: gene expression by RNA-seq

Dose=10uM, l-Isoleucine, CRHR1 agonist;Apoptosis Inhibitors;Branched Chain Amino Acid;Calcium Channels (Voltage-Gated) alpha2/delta Subunit Ligands targeting ACADSB, BCAT1, BCAT2, CACNA2D1, CRHR1, CACNA2D2, CACNA2D3, CACNA2D4 (Novartis, 6306)

Increased expression (1):
- COX7C (cytochrome c oxidase subunit 7C)

Link: https://pubchem.ncbi.nlm.nih.gov/compound/6306
